Gene set: BRD-K02764265
Species: Homo sapiens
Database: Harmonizome dataset LINCS L1000 CMAP Chemical Perturbation Consensus Signatures
Set type: small molecule perturbation
Association: gene-small molecule associations by differential expression of gene following small molecule perturbation
Measurement: gene expression by L1000 assay

Increased expression (4):
- MAPKAPK5 (MAPK activated protein kinase 5)
- CCNB1 (cyclin B1)
- LNPEP (leucyl and cystinyl aminopeptidase)
- ORM1 (orosomucoid 1)

Decreased expression (7):
VPS28 RPS4Y1 HMOX1 EDF1 JUN CD320 PDE7B
